Set: CPC003 PC3 24H-su1498-10.0
Species: Homo sapiens
Database: Enrichr library LINCS L1000 Chem Pert
Set type: genes differentially expressed after treatment with a drug or compound
Resource: https://clue.io/

Up-regulated or higher (36):
- ACAA2 (acetyl-CoA acyltransferase 2)
- ADARB1 (adenosine deaminase RNA specific B1)
- ADH5 (alcohol dehydrogenase 5 (class III), chi polypeptide)
- AMZ2 (archaelysin family metallopeptidase 2)
- APMAP (adipocyte plasma membrane associated protein)
- APOA1 (apolipoprotein A1)
- ASF1A (anti-silencing function 1A histone chaperone)
- ASRGL1 (asparaginase and isoaspartyl peptidase 1)
- ATF1 (activating transcription factor 1)
- ATG9A (autophagy related 9A)
- ATXN10 (ataxin 10)
- ATXN2L (ataxin 2 like)
- BTF3P11 (basic transcription factor 3 pseudogene 11)
- C2CD5 (C2 calcium dependent domain containing 5)
- CBFA2T2 (CBFA2/RUNX1 partner transcriptional co-repressor 2)
- CEP76 (centrosomal protein 76)
- CHRDL1 (chordin like 1)
- CLN3 (CLN3 lysosomal/endosomal transmembrane protein, battenin)
- CLTA (clathrin light chain A)
- CREB3L1 (cAMP responsive element binding protein 3 like 1)
- CTRB2 (chymotrypsinogen B2)
- DSG2 (desmoglein 2)
- DTL (denticleless E3 ubiquitin protein ligase adapter)
- ERLIN1 (ER lipid raft associated 1)
- HLF (HLF transcription factor, PAR bZIP family member)
- HNRNPH3 (heterogeneous nuclear ribonucleoprotein H3)
- IGHM (immunoglobulin heavy constant mu)
- LHX1 (LIM homeobox 1)
- MTERF3 (mitochondrial transcription termination factor 3)
- NAXD (NAD(P)HX dehydratase)
- NEU2 (neuraminidase 2)
- NFX1 (nuclear transcription factor, X-box binding 1)
- NTRK2 (neurotrophic receptor tyrosine kinase 2)
- PLCE1 (phospholipase C epsilon 1)
- PTK2B (protein tyrosine kinase 2 beta)
- WASHC3 (WASH complex subunit 3)

Down-regulated or lower (6):
CDV3, PPID, ANK2, CCDC33, CCDC40, OXCT1
